A549 NILOTINIB 10NM 24H
Homo sapiens, Enrichr library Sciplex Drug Perturbation Signatures 2025

Set type: genes differentially expressed after treatment with a drug or compound
Resource: https://jaspar.elixir.no/

Up-regulated or higher (499):
AAGAB, ABCC2, ABL1, ACLY, ACTG1, ACTN1, ACTN4, ADAM10, ADGRG6, ADSS2, AFF1, AGO2, AKAP10, AKR1B10, AKR1C1, AKR1C2, AKR1C3, ALCAM, ALDH1A1, ALDH3A1, ALPK1, ANKLE2, ANKRD11, ANKRD28, ANLN,
ANXA1, ANXA2, AP3B1, APOOL, ARHGAP11B, ARHGDIA, ARL6IP1, ARL6IP5, ARPC2, ARPC3, ASPH, ASPM, ASTN2, ASXL2, ATAD2, ATP13A3, ATP1B1, ATP2B4, ATP5F1B, ATP6V0A1, ATP6V0A2, AUP1, B4GALT5, BAZ1A, BAZ2A,
BCAP31, BLVRB, BORCS5, BPTF, BRAF, BRCA1, BRD4, BRI3BP, BTG1, CADPS2, CALR, CAMKMT, CANX, CARMIL1, CASP8, CAVIN1, CBX3, CCDC137, CCNI, CD81, CD99L2, CDC25B, CDK5RAP2, CDK6, CEACAM6,
CENPF, CENPP, CEP128, CEP152, CEP350, CHCHD3, CHD1, CLINT1, CLIP1, CLPTM1, CLPTM1L, CLTC, CLU, CMIP, COASY, COL5A2, COMMD10, COX4I1, COX6A1, COX8A, CRADD, CSNK1D, CSRP1, CSTB, CTNNA1,
CTSC, CTTN, CUEDC1, CXXC1, DBF4, DDX17, DDX56, DDX6, DEK, DENND5B, DGCR2, DGKG, DHCR7, DIAPH1, DIS3L, DNAJA1, DNM2, DPP9, DSPP, DST, DSTN, DYNLL2, ECT2, EDRF1, EEF2K,
EIF2AK3, EIF4G1, EIF4G3, EIF5AL1, EMC3, ENO1, EPRS1, EPS15, ESYT2, EVC2, EXOC5, FADS2, FAT1, FBXL5, FLNB, FOXM1, FTH1, FTL, FUBP1, FXN, FZR1, GABRB3, GAPDH, GCLC, GCLM,
GCNT2, GIGYF2, GINS1, GINS4, GLCE, GOLGA4, GOLPH3L, GPBP1, GPRIN3, GRB2, GSK3B, GSPT1, GTF2H3, H3-3B, HACD3, HCFC1, HECTD1, HELLS, HERC1, HEXA, HNRNPK, HRNR, HSD17B12, HSP90AA1, HSP90AB1,
HSP90B1, HSPD1, HSPH1, HUWE1, IARS1, ICE2, IDE, IDH3B, IER3, IGF1R, IGF2R, ILF3, IMPA1, IPO7, ISG20L2, ITGB1, ITGB4, JAK1, JUP, KAT7, KCTD1, KDELR1, KIAA0930, KIF11, KIF18A,
KIF20B, KIF21A, KMT5A, KNL1, KNTC1, KPNB1, KRT18, KRT19, KRT7, KRT8, KRT81, LAMC1, LAMP1, LARP1, LDHA, LDLR, LIN7A, LMBR1, LMNA, LMO7, LOC112694756, LRIF1, LRPPRC, LRRC40, LRRFIP1,
MACF1, MAML3, MAP2K3, MAP3K21, MAP3K8, MAP4, MAP4K3, MAP7, MARCHF6, MBD5, MBOAT7, MCM4, MDH2, MED13L, MEF2D, MEIS2, MELK, METTL16, METTL2A, MGLL, MKI67, MLLT10, MMS22L, MORC4, MPP3,
MPRIP, MRPL41, MRPS5, MRTFB, MTIF2, MYADM, MYCBP2, MYH10, MYH9, MYO1B, MYOF, NAA25, NACC2, NAP1L4, NCAPD2, NCEH1, NCKAP1, NEB, NEDD9, NEMP1, NIBAN2, NIN, NIPSNAP2, NOL10, NOLC1,
NOP58, NPAT, NRBP1, NRCAM, NRDC, NRP2, NT5C3B, NTN4, NUCKS1, NUDC, NUP54, NUSAP1, NXN, P4HB, PAFAH1B2, PBK, PBX1, PCDHB16, PCNA, PDE4B, PDHA1, PFDN1, PHACTR2, PHACTR4, PHF20,
PHF3, PHGDH, PHIP, PIGX, PKM, PKN2, PLCD3, PMEPA1, POLDIP3, POLR1B, POLR2L, POTEF, PPFIBP2, PPIB, PPID, PPIG, PPP1R12A, PRKCI, PRKDC, PRP4K, PRPF38B, PRPF8, PRRC2C, PSMB7, PSMC1,
PSMD1, PSMD2, PTCD3, PTDSS1, PTGES2, PTGS2, PTK2, PTP4A1, PUM2, RANGAP1, RAPGEF2, RARB, RBM15, RBMS1, RERE, RHOF, RNASEH1, RNF13, RNF213, RNFT2, RPAP3, RPL10A, RPL18, RPL31, RPL32,
RPL34, RPL7L1, RPS16, RPS18, RPS2, RPS21, RPS23, RPS3, RRBP1, RRM1, RSPO3, RSRC1, RSRC2, RTTN, S100A10, S100A6, SACS, SAFB, SAMD4B, SARAF, SASS6, SCAP, SCD, SEC62, SEL1L,
SEMA3C, SEMA4B, SEPTIN7, SEPTIN9, SETD2, SETD3, SF3B3, SFT2D2, SFTPA2, SH2D4A, SH3PXD2A, SIPA1L3, SLAIN2, SLC12A2, SLC31A1, SLC38A9, SLC45A4, SLC7A11, SLC7A5, SLC7A7, SLMAP, SLTM, SMAD6, SMARCA5, SMC1A,
SMC4, SNRNP200, SNRPA, SNRPB, SNX13, SP3, SPECC1, SPIDR, SPTAN1, SPTBN1, SQLE, SRRM2, STK4, SUCLG1, SUMO2, SUPT3H, SYNE2, TAGLN2, TBC1D5, TBCD, TBL1XR1, TCF12, TCF7L2, TCP1, TEAD1,
TFRC, TGFBRAP1, TGOLN2, TIMM50, TKT, TM9SF2, TM9SF3, TMEM117, TMEM131, TMEM43, TMPO, TMSB10, TMSB4X, TNFAIP8, TNPO1, TOB1, TOP2A, TPCN1, TPD52L1, TPI1, TPX2, TRAM1, TRIM14, TRIM37, TRIP12,
TTC23, TUBB4B, TXNRD1, U2SURP, UBA3, UBASH3B, UBB, UBC, UBE2G1, UBL4A, UBXN4, UQCRC1, USP24, USP32, USP37, USP9X, UTP20, VCL, VDAC2, VOPP1, VPS35, VRK2, VSIG10, VTI1A, WDR1,
WDR27, WWC1, XXYLT1, XYLB, YBX1, YWHAB, YWHAZ, ZC3H13, ZC3H14, ZC3H8, ZDHHC9, ZFAND5, ZFHX3, ZFHX4, ZFR, ZMAT4, ZMIZ1, ZMYM4, ZNF106, ZNF148, ZNF248, ZNF41, ZNF609, ZNF618

Down-regulated or lower (500):
LPGAT1, RNF130, HERC2, GTF3C2, SPINT2, CD44, COL4A4, RPS6KC1, MYO5A, OLA1, EVI5, CWC27, TNRC6A, CAPNS1, PPA2, PKP4, UNC13B, RFX7, CDK17, TOGARAM1, SLC22A3, UBE2E1, TTL, PRPF40B, GNAQ,
CEP112, TMEM245, PLCB1, PIP5K1A, THRB, SCAI, KCNT2, GGNBP2, PIR, TAF15, DAPK1, UBTF, RPS9, ZBTB35, AUH, RPL13A, RPS5, RPS29, PALB2, FGD4, WRN, JMJD8, FCGBP, PER2, NKTR,
SDCCAG8, PPP6R2, TMBIM6, STOX2, PDXK, DTNB, FHIT, NIPBL, PDE4D, KDM5A, CCDC12, RALGAPA2, USO1, PDE8A, SHANK2, AHCTF1, CA12, SH3KBP1, INPP4B, NCOA7, SMG1, NSMCE2, TFPI, WWP1, CLTA,
CP, IQGAP2, PCSK5, PDLIM5, GALNT10, ANKRD44, TSPAN14, GPHN, ARHGAP5, PHAF1, AGAP1, FLNA, CLIP4, SLC25A2, CAMK1D, FMN1, KANSL1, ITGA2, LLGL2, PITPNM2, NOS1AP, WDR26, LGALS3BP, MSRA, DCBLD2,
PICALM, STAT5B, EXOC6, ANAPC5, NUP153, PCBD2, CACNA1D, NCOA6, GLG1, TAC4, ARHGAP24, MKLN1, FXYD2, CDH17, BFAR, LONRF2, NEMF, PACSIN2, PPP4R2, ZSWIM6, RPAP2, SREBF1, TLK1, NEDD4, LTAP1,
MBTD1, SF3B1, BTAF1, TMEM267, UBAP2, GNAI1, KMT5B, TMEM120B, ZNF33A, MYO1D, ITGB5, CHN1, NFE2L2, ASAP2, RGS17, OSBPL10, LIMCH1, PTPN4, TTC28, NCOA2, EXOC6B, ABCC4, SLC44A1, RNF19A, RPS11,
EVA1C, MOB1A, HSPG2, PRAG1, TSG101, ARB2A, CHD1L, UBXN2A, ELF2, PPM1H, REV1, QRICH1, PDE7A, AKAP13, GSR, PSMD11, NHS, RPS7, CDYL, CNST, DSG2, PAPPA, KSR1, TM4SF4, MPG,
BICD1, PPP1R13B, DNM1, STAT3, KDM3B, ROBO1, UBE3C, KANTR, SLC35F5, VEZT, SYTL2, AP2S1, GBE1, POLR3B, KDM4C, GALNT11, B4GALT1, PARD3, SERPINE1, TAOK1, NINL, GMPS, EIF3A, RPL37, TNRC6B,
FANCL, PRKCSH, VAV3, RNF115, PDGFD, GPCPD1, AGO3, HECTD4, CTSB, ITGB3BP, IMMP2L, ARL15, DCAF7, GCC2, PCSK6, VCAN, TLK2, BCAS3, CLYBL, R3HDM1, KLHDC2, RAI14, SREBF2, LGALS12, ABHD2,
ARFGEF2, LPP, SSH2, GALM, GPC6, HSPB1, AFF4, BMPR1B, FOXP1, WDR33, KDM5B, OGT, STXBP4, ZMYM2, SLC2A3, USP6NL, BTBD1, HIF1A, SNTB2, EFNA5, TPR, CSTPP1, RPS12, SLC23A1, INO80D,
GFM1, KATNIP, PIBF1, SMAD2, EHD2, KIFC3, CDK12, MDN1, ABCC1, ACSL3, CYB5B, MBNL1, JMJD1C, TP53BP1, ACOX1, DTD1, DENND4A, CTBP2, PTGR1, ITCH, SPPL2A, ABTB2, RAPH1, BIRC6, RAB1A,
KIAA0232, USP34, PHLPP1, PCLO, ECPAS, ABCA3, CNTNAP3, EGFR, GNE, UBE2D2, PELI2, RPS6KA3, PRKD3, EGLN1, PDE3A, LRP10, ATG10, MINK1, SNX6, DENND4C, USP33, SCCPDH, ADAM17, HOOK3, FAM168B,
TRPM7, GAREM1, UNK, ELL2, LRCH3, PCCA, APPBP2, TJP1, TBL1X, FGFR1, LARGE1, RASA2, ANK3, FERMT1, ABI1, GMDS, FSTL4, CLIP2, RAB10, PITPNB, PPM1B, CNTN1, BCL9L, OPHN1, MORF4L1,
LRRC23, ARHGAP26, SPPL3, FBXW7, SMURF1, ZFC3H1, KYNU, PPP4R1, RBM6, ST3GAL3, STT3B, TNS3, STAU1, AP1G1, SPAG9, FAM222B, AP2A1, TBC1D8, CNKSR3, RPL37A, WDR59, HGD, SLC35E1, ZNF254, PTPN12,
RAP1B, MTREX, ERC1, WWOX, SYT1, SMIM14, GOLM1, ASH1L, SEPTIN6, NQO1, FBXW11, FOCAD, NCOR1, PATJ, FBXO28, CHPT1, RAP1GAP2, BICC1, DOCK10, COPA, AKT3, SUCLG2, VPS35L, ZNF292, RBM33,
DEAF1, THSD7A, FN1, EHBP1, WWTR1, CAPN7, AKAP1, SPTLC2, EWSR1, GPATCH8, NBEA, EPHX1, ERC2, NFIB, SECISBP2, SNX14, TANK, TNFRSF1A, SPNS1, CUX1, PIP4K2A, NFX1, UCHL1, SYAP1, RPSA,
SND1, DDX46, MYO10, APP, URI1, NCOA1, DNAJC3, CACNA2D1, XPNPEP3, DNAH14, GALNT15, MLPH, CTSD, LPIN1, HELZ, RBM47, PIKFYVE, NUCB1, DIAPH2, RHPN2, NRG1, ECE1, SLC35F3, SRGAP1, CNNM2,
MACROD1, DOCK4, TANC2, ATP9A, SLC37A3, CD46, ARHGEF3, HEATR5A, VMP1, PITPNA, KHSRP, DIPK1A, UHRF2, SCAF11, SMAD3, IGFBP3, HDAC8, LURAP1L, TBK1, AHI1, KHDC4, CNNM1, NRP1, UBE2K, GULP1,
HECW1, SYNJ2, PRRC2B, NEO1, FBXO17, PLEC, PCNX2, SPATS2, CYRIB, MAP3K14, GOLM2, ATP2A2, WDR81, ABCC3, NFAT5, PCED1B, GRAMD1A, SCAF8, CDC42BPA, PRKCA, SH3D19, TACC2, DIP2A, SHLD1, DYM,
FNDC3B, PROC, RPL30, LAMB1, EXOC4, MAP1B, BAZ2B, ITFG2, PRKCE, ARHGEF28, PHLPP2, ELOVL5, BABAM2, ADD3, TAF1, MRPL13, EPS8, TOM1L1, NTRK3, ZC3H3, EVL, MUC5B, PRKAA1, AMFR, PLCH1
